# CPC010 MCF7 24H-BRD-K54168141-10.0

Organism: Homo sapiens
Source: Enrichr library LINCS L1000 Chem Pert
Set type: genes differentially expressed after treatment with a drug or compound
Resource: https://clue.io/

Up-regulated or higher (38):
ACSF2, CLU, PRPF18, GSDME, HS3ST1, EVL, PPIG, DPT, GOLPH3L, ADCY2, AQP4, HNRNPA3, CLDN7, CEP43, PRDM16, ZZEF1, TLCD3A, ERBB2, ZNF132, LINC00574, PDGFRL, GULP1, ENSA, ZYX, TCF12,
SLC27A3, HMBS, BHLHE40, CST6, APRT, CEP68, AGK, EYA2, SMNDC1, PKLR, KRT31, MIA2, ADH5

Down-regulated or lower (20):
ALG8, ANKRD2, ANO10, CD8B, CDC16, CEND1, CENPN, CHCHD7, CHML, CPOX, EEF1D, ENOPH1, GABRG2, IFNA2, MAP2K2, MRPL24, MYCBP, NFKBIA, PTPN21, WASHC3
